Organism: Mus musculus
Source: Enrichr library HDSigDB Mouse 2021
Set type: gene signatures collected for Huntington's disease research
Resource: https://www.hdinhd.org/

Genes (317):
Trpv2, Ago2, Fxn, Slc25a28, Mrps18a, Cdk2ap1rt, Camk1, Smad2, Nhp2, H2ac4, Anapc15-ps, Cks1b, Chchd1, Srek1, Phf5a, Dtymk, Pkp2, Dctn4, Mrpl13, Rpl12, Tmpo, Clpp, Metap1, Nsun2, Commd6,
Kcmf1, Ormdl2, Ebna1bp2, Eef1b2, Rpap3, Hapln1, Sec11c, Rpsa, Exosc1, Ece2, Stmn1, Rwdd1, Cry1, Ndufb10, Actr3, Nuf2, Tubb2b, Rgs19, Psph, Llph, Faim, Nme6, Krtcap2, Aarsd1, Set,
Afg2a, Immp1l, Gfer, Aopep, Tnfrsf19, Pafah1b3, Rassf7, Appl1, Ormdl1, Mns1, Mrps15, Mettl1, Pih1d1, Hint1, Mrpl51, Cyth2, Rpf1, Twf1, Lamtor2, Tcfl5, Mindy1, Rpl7l1, Urm1, Uchl3, Trim44,
Ubxn2a, Taf9, Nectin3, Septin4, Chn2, Pten, Arl4c, Nr2f1, Baalc, Cdc73, Alad, Txndc17, Pex11a, Bnip2, Eif3g, Ssbp1, Rps15, U2surp, Mus81, Sgf29, Snrpb, Zc3h8, Exoc6, Mbd3, Pttg1,
Znhit3, Rxylt1, Mdp1, Commd2, Pfdn2, Smc5, Rimklb, Rpp40, Dlk2, Racgap1, Adcyap1r1, Ddx50, Lap3, Mrm1, Cyb5r1, Pigf, Dbi, Ublcp1, Sft2d2, Dusp12, Sptssb, Ccdc166, Ufd1, Pdcd2, C1galt1,
Rida, Cdca7, Gpd2, Rps12, Ccng1, Gja1, Ikbkg, Acot10, Mrpl52, Mrps7, Rfc3, Mrps18c, Anxa3, Pus1, Tspan6, Ppp1r11, Mrpl18, Cx3cr1, Prim2, Tyw5, Prelid3b, Asf1a, Rcbtb2, Phgdh, Snhg5,
Hmgb2, Hibch, Rab23, Aktip, Denr, Atf4, Czib, Hmgb1, Nle1, Rbm4, Acaa2, Mettl5, Nudt19, Cdc20, Spr, Tsr3, Ints12, Rnf114, Gldc, Btf3, Ccnq, Braf, Acot8, Prim1, Tmed3,
Grk6, Polr2i, Apoe, Spast, Spin1, Pdcd2l, Prmt7, Hpf1, Tra2b, Mrnip, Ggct, Cgref1, Creg1, Cwc27, Dis3, Ube2j1, Fbl, Ccl25, Pltp, Ndrg1, Cnpy2, Rangrf, Senp6, Tmem126a, St7l,
Gng4, Glrx3, Cibar1, Eny2, Eif5, Arl4a, Ankrd24, Gkap1, Lck, Ccdc43, Vim, Psmg1, Gpatch4, Timm9, Snrpa1, Ccdc91, Tcf19, Rpf2, Scfd1, Ube2k, Syngr1, F2r, Atp1b2, Abracl, Gtf2h2,
Ube2d3, Flna, Eif3c, Epb41l4b, Nasp, Aen, Tmem223, Rbm8a2, Tprkb, Tpx2, Surf1, Erp44, Etfbkmt, Cab39, Brca1, Eif6, Nt5c2, Ddit3, Mrps22, Col6a2, Mad2l2, Tpm4, Pnp, Atad3a, Nip7,
Lgals1, Glrx2, Pdcl3, Mrpl42, Tagln3, Timm13, Sh3bp5, Fibp, Cirbp, Pdcd5, Sem1, Exosc4, Nop58, Dbt, Pum3, Tchh, Rps27l, Lsm4, Decr2, Tagln, Gatad1, Kif5b, Gfap, Dram2, Nol7,
Sap30l, Galnt1, Prkar1b, Egfl7, Actl6a, Dpysl3, Rps6, Pnkp, Rpl18, Srp9, Ptgds, Gtf3c6, Rad23a, Itsn1, Top1mt, Trim25, Mcm3, Ovgp1, Dpp8, Tma16, Rfc4, Vps36, Wdr74, Trmt10b, Gadd45gip1,
Mrps24, Cebpg, Cox20, Mrps5, Gtf2f2, Stx18, Fam98a, Nol12, Lyar, Pabpc4, Cartpt, Rplp0, Mnat1, Dnajc17, Slx1b, Cox16, Aimp1

Gene list: Genes Up-Regulated In Expression In 9 Wk TIF-IA KO HD Mice GSE29647
Study: GSE29647
